Gene list: Edoxaban (tosylate monohydrate)_SNU-423
Species: Homo sapiens
Database: Harmonizome dataset Tahoe Therapeutics Tahoe 100M Perturbation Atlas
Description: Edoxaban (tosylate monohydrate) perturbation in SNU-423 cell line (Tahoe Therapeutics)
Set type: drug perturbation
Association: gene-drug perturbation associations by differential expression of gene following drug perturbation
Measurement: gene expression by RNA-seq

Increased expression (100):
- MYH9 (myosin heavy chain 9)
- FN1 (fibronectin 1)
- SOD2 (superoxide dismutase 2)
- FNDC3B (fibronectin type III domain containing 3B)
- TRIO (trio Rho guanine nucleotide exchange factor)
- MSN (moesin)
- NAV2 (neuron navigator 2)
- IGFN1 (immunoglobulin like and fibronectin type III domain containing 1)
- VEGFA (vascular endothelial growth factor A)
- DCBLD2 (discoidin, CUB and LCCL domain containing 2)
- PDE10A (phosphodiesterase 10A)
- SMAD3 (SMAD family member 3)
- MYOF (myoferlin)
- TNIP1 (TNFAIP3 interacting protein 1)
- HIVEP2 (HIVEP zinc finger 2)
- TENT5A (terminal nucleotidyltransferase 5A)
- NAMPT (nicotinamide phosphoribosyltransferase)
- CEP250 (centrosomal protein 250)
- PRELID2 (PRELI domain containing 2)
- COL6A3 (collagen type VI alpha 3 chain)
- FLNB (filamin B)
- GBE1 (1,4-alpha-glucan branching enzyme 1)
- ARRDC3 (arrestin domain containing 3)
- HUWE1 (HECT, UBA and WWE domain containing E3 ubiquitin protein ligase 1)
- FLNA (filamin A)
- ATXN1 (ataxin 1)
- USP9X (ubiquitin specific peptidase 9 X-linked)
- SPTBN1 (spectrin beta, non-erythrocytic 1)
- VCAN (versican)
- HDAC9 (histone deacetylase 9)
- SRRM2 (serine/arginine repetitive matrix 2)
- RPL3 (ribosomal protein L3)
- KCNMA1 (potassium calcium-activated channel subfamily M alpha 1)
- RB1CC1 (RB1 inducible coiled-coil 1)
- ZMIZ1 (zinc finger MIZ-type containing 1)
- SPARC (secreted protein acidic and cysteine rich)
- OPTN (optineurin)
- DST (dystonin)
- GALNT2 (polypeptide N-acetylgalactosaminyltransferase 2)
- ZHX2 (zinc fingers and homeoboxes 2)
- CDK19 (cyclin dependent kinase 19)
- STAT1 (signal transducer and activator of transcription 1)
- FLOT1 (flotillin 1)
- SEPTIN9 (septin 9)
- PLOD2 (procollagen-lysine,2-oxoglutarate 5-dioxygenase 2)
- PCBP3 (poly(rC) binding protein 3)
- PPARD (peroxisome proliferator activated receptor delta)
- DUSP5 (dual specificity phosphatase 5)
- FNIP1 (folliculin interacting protein 1)
- COL8A1 (collagen type VIII alpha 1 chain)
- FAM219A (family with sequence similarity 219 member A)
- NGLY1 (N-glycanase 1)
- ERRFI1 (ERBB receptor feedback inhibitor 1)
- PFKP (phosphofructokinase, platelet)
- PCBP2 (poly(rC) binding protein 2)
- CENPF (centromere protein F)
- YEATS2 (YEATS domain containing 2)
- PHLDB2 (pleckstrin homology like domain family B member 2)
- VCL (vinculin)
- DSCAM (DS cell adhesion molecule)
- AFDN (afadin, adherens junction formation factor)
- ITGB1 (integrin subunit beta 1)
- HNRNPA2B1 (heterogeneous nuclear ribonucleoprotein A2/B1)
- C3 (complement C3)
- PPP1R15A (protein phosphatase 1 regulatory subunit 15A)
- KYNU (kynureninase)
- TPM3 (tropomyosin 3)
- VMP1 (vacuole membrane protein 1)
- ATP2B4 (ATPase plasma membrane Ca2+ transporting 4)
- EEF1A1 (eukaryotic translation elongation factor 1 alpha 1)
- LCOR (ligand dependent nuclear receptor corepressor)
- DIAPH3 (diaphanous related formin 3)
- APLP2 (amyloid beta precursor like protein 2)
- RNF213 (ring finger protein 213)
- AKAP9 (A-kinase anchoring protein 9)
- ANKRD36 (ankyrin repeat domain 36)
- MLPH (melanophilin)
- HERC4 (HECT and RLD domain containing E3 ubiquitin protein ligase 4)
- NUMA1 (nuclear mitotic apparatus protein 1)
- BNIP3 (BCL2 interacting protein 3)
- MKI67 (marker of proliferation Ki-67)
- EEF2 (eukaryotic translation elongation factor 2)
- CUL4B (cullin 4B)
- NR3C1 (nuclear receptor subfamily 3 group C member 1)
- SPTAN1 (spectrin alpha, non-erythrocytic 1)
- TNS3 (tensin 3)
- PPFIA4 (PPFI scaffold protein A4)
- NONO (non-POU domain containing octamer binding)
- HSP90AB1 (heat shock protein 90 alpha family class B member 1)
- SHB (SH2 domain containing adaptor protein B)
- IFIT1 (interferon induced protein with tetratricopeptide repeats 1)
- HSPA8 (heat shock protein family A (Hsp70) member 8)
- ANKS1B (ankyrin repeat and sterile alpha motif domain containing 1B)
- HNRNPA1 (heterogeneous nuclear ribonucleoprotein A1)
- MX1 (MX dynamin like GTPase 1)
- NFE2L1 (NFE2 like bZIP transcription factor 1)
- CPNE1 (copine 1)
- SBF2 (SET binding factor 2)
- AGTPBP1 (ATP/GTP binding carboxypeptidase 1)
- MBNL2 (muscleblind like splicing regulator 2)

Decreased expression (100):
- VIM (vimentin)
- GAPDH (glyceraldehyde-3-phosphate dehydrogenase)
- IER3 (immediate early response 3)
- TPT1 (tumor protein, translationally-controlled 1)
- FTL (ferritin light chain)
- HLA-B (major histocompatibility complex, class I, B)
- TMSB10 (thymosin beta 10)
- IGFBP3 (insulin like growth factor binding protein 3)
- RPS24 (ribosomal protein S24)
- RPS6 (ribosomal protein S6)
- HSPA5 (heat shock protein family A (Hsp70) member 5)
- HSP90B1 (heat shock protein 90 beta family member 1)
- PTMA (prothymosin alpha)
- MARCKS (myristoylated alanine rich protein kinase C substrate)
- GLIS3 (GLIS family zinc finger 3)
- FTH1 (ferritin heavy chain 1)
- BTG1 (BTG anti-proliferation factor 1)
- PGK1 (phosphoglycerate kinase 1)
- ANXA2 (annexin A2)
- GNAS (GNAS complex locus)
- CD44 (CD44 molecule (IN blood group))
- RPL35A (ribosomal protein L35a)
- RPLP1 (ribosomal protein lateral stalk subunit P1)
- HLA-A (major histocompatibility complex, class I, A)
- RPLP0 (ribosomal protein lateral stalk subunit P0)
- RPS8 (ribosomal protein S8)
- MT2A (metallothionein 2A)
- NAP1L1 (nucleosome assembly protein 1 like 1)
- HLA-E (major histocompatibility complex, class I, E)
- ERO1A (endoplasmic reticulum oxidoreductase 1 alpha)
- RPLP2 (ribosomal protein lateral stalk subunit P2)
- CDH13 (cadherin 13)
- SFRP1 (secreted frizzled related protein 1)
- PNRC1 (proline rich nuclear receptor coactivator 1)
- SLC38A1 (solute carrier family 38 member 1)
- ZMYND8 (zinc finger MYND-type containing 8)
- EGR1 (early growth response 1)
- CANX (calnexin)
- HMGA1 (high mobility group AT-hook 1)
- RPL12 (ribosomal protein L12)
- RPL36A (ribosomal protein L36a)
- RPS23 (ribosomal protein S23)
- VDAC1 (voltage dependent anion channel 1)
- WSB1 (WD repeat and SOCS box containing 1)
- P4HA2 (prolyl 4-hydroxylase subunit alpha 2)
- FRMD4A (FERM domain containing 4A)
- ACTG1 (actin gamma 1)
- SCD (stearoyl-CoA desaturase)
- RPS13 (ribosomal protein S13)
- RAI14 (retinoic acid induced 14)
- RPL23 (ribosomal protein L23)
- ENO1 (enolase 1)
- RPL37A (ribosomal protein L37a)
- CTSD (cathepsin D)
- RAB7A (RAB7A, member RAS oncogene family)
- HMGA2 (high mobility group AT-hook 2)
- EXT1 (exostosin glycosyltransferase 1)
- RPL9 (ribosomal protein L9)
- FAM162A (family with sequence similarity 162 member A)
- RPL27A (ribosomal protein L27a)
- LDHA (lactate dehydrogenase A)
- IFITM3 (interferon induced transmembrane protein 3)
- RPL32 (ribosomal protein L32)
- B2M (beta-2-microglobulin)
- TKT (transketolase)
- IRF2BP2 (interferon regulatory factor 2 binding protein 2)
- RPL26 (ribosomal protein L26)
- RPS19 (ribosomal protein S19)
- AKAP12 (A-kinase anchoring protein 12)
- PAPPA (pappalysin 1)
- QKI (QKI, KH domain containing RNA binding)
- CADM1 (cell adhesion molecule 1)
- IQCJ-SCHIP1 (IQCJ-SCHIP1 readthrough)
- LOX (lysyl oxidase)
- SLC25A36 (solute carrier family 25 member 36)
- ARL6IP1 (ARL6 interacting reticulophagy regulator 1)
- RPL38 (ribosomal protein L38)
- ARFGAP3 (ARF GTPase activating protein 3)
- RPL36 (ribosomal protein L36)
- RPL19 (ribosomal protein L19)
- DEK (DEK proto-oncogene)
- RPS14 (ribosomal protein S14)
- LOC112694756 (uncharaterized LOC112694756)
- RPS21 (ribosomal protein S21)
- CAVIN1 (caveolae associated protein 1)
- RPL31 (ribosomal protein L31)
- ARPC2 (actin related protein 2/3 complex subunit 2)
- MORF4L2 (mortality factor 4 like 2)
- UBE2E2 (ubiquitin conjugating enzyme E2 E2)
- JUN (Jun proto-oncogene, AP-1 transcription factor subunit)
- RPS27A (ribosomal protein S27a)
- AHNAK (AHNAK nucleoprotein)
- COL1A1 (collagen type I alpha 1 chain)
- BASP1 (brain abundant membrane attached signal protein 1)
- ZFAND3 (zinc finger AN1-type containing 3)
- KDM3A (lysine demethylase 3A)
- RPL34 (ribosomal protein L34)
- RPL28 (ribosomal protein L28)
- TMSB4X (thymosin beta 4 X-linked)
- KPNB1 (karyopherin subunit beta 1)
